Organism: Homo sapiens
Source: Enrichr library LINCS L1000 Chem Pert
Set type: genes differentially expressed after treatment with a drug or compound
Resource: https://clue.io/

Up-regulated or higher (58):
AARS1 CDK14 SLC1A3 FTH1 ASAH1 LCN2 MTHFD2 CBS IGFBP1 PLEKHM1 FABP4 RGS16 HADHA GDPD5 FRY MSRA RSRP1 TF HLA-DQA1 USP7 AKR1C3 MYO10 VAT1 APOD ASNS
ATP1A1 MME CHST15 AKR1C1 AKR1C2 DDIT4 TXNIP MBP PHGDH SNHG32 MLPH RAB31 FST OAT IRS2 ERBB3 AIM2 IGFBP3 PROM1 MAP1B CAMK2N1 PCK2 IRS1 BCL6 MT1M
LTF SLC7A11 ERAP1 DUSP4 AKR1B10 PIK3R1 PIP XIST

Down-regulated or lower (68):
- ID3 (inhibitor of DNA binding 3)
- PTMA (prothymosin alpha)
- RNF128 (ring finger protein 128)
- COL1A1 (collagen type I alpha 1 chain)
- CIAPIN1 (cytokine induced apoptosis inhibitor 1)
- NEK2 (NIMA related kinase 2)
- STMN1 (stathmin 1)
- TRIP13 (thyroid hormone receptor interactor 13)
- GLO1 (glyoxalase I)
- DLGAP5 (DLG associated protein 5)
- RBM34 (RNA binding motif protein 34)
- TDG (thymine DNA glycosylase)
- SUB1 (SUB1 regulator of transcription)
- NUTF2 (nuclear transport factor 2)
- ARL6IP1 (ARL6 interacting reticulophagy regulator 1)
- HSPB1 (heat shock protein family B (small) member 1)
- ADD3 (adducin 3)
- LUM (lumican)
- EXOSC4 (exosome component 4)
- SFN (stratifin)
- POLE2 (DNA polymerase epsilon 2, accessory subunit)
- GGH (gamma-glutamyl hydrolase)
- CRIP2 (cysteine rich protein 2)
- SPINK1 (serine peptidase inhibitor Kazal type 1)
- SRSF6 (serine and arginine rich splicing factor 6)
- COL1A2 (collagen type I alpha 2 chain)
- CLIC3 (CLIC family member 3)
- CDK1 (cyclin dependent kinase 1)
- CKS2 (CDC28 protein kinase regulatory subunit 2)
- AURKA (aurora kinase A)
- COL3A1 (collagen type III alpha 1 chain)
- HMGCS1 (3-hydroxy-3-methylglutaryl-CoA synthase 1)
- PNP (purine nucleoside phosphorylase)
- KIF20A (kinesin family member 20A)
- KRT13 (keratin 13)
- CETN2 (centrin 2)
- FDFT1 (farnesyl-diphosphate farnesyltransferase 1)
- DCN (decorin)
- IGFBP5 (insulin like growth factor binding protein 5)
- CADM1 (cell adhesion molecule 1)
- S100A4 (S100 calcium binding protein A4)
- IFIT1 (interferon induced protein with tetratricopeptide repeats 1)
- IDI1 (isopentenyl-diphosphate delta isomerase 1)
- CKB (creatine kinase B)
- ARPC4 (actin related protein 2/3 complex subunit 4)
- COX17 (cytochrome c oxidase copper chaperone COX17)
- CDC20 (cell division cycle 20)
- LGALS1 (galectin 1)
- S100A10 (S100 calcium binding protein A10)
- JPT1 (Jupiter microtubule associated homolog 1)
- GNAS (GNAS complex locus)
- UBE2C (ubiquitin conjugating enzyme E2 C)
- MSMO1 (methylsterol monooxygenase 1)
- HMGCR (3-hydroxy-3-methylglutaryl-CoA reductase)
- HSPB8 (heat shock protein family B (small) member 8)
- FOXF1 (forkhead box F1)
- PTTG1 (PTTG1 regulator of sister chromatid separation, securin)
- ID1 (inhibitor of DNA binding 1)
- SQLE (squalene epoxidase)
- EBP (EBP cholestenol delta-isomerase)
- IFI6 (interferon alpha inducible protein 6)
- BIRC5 (baculoviral IAP repeat containing 5)
- NETO2 (neuropilin and tolloid like 2)
- S100A6 (S100 calcium binding protein A6)
- SPARC (secreted protein acidic and cysteine rich)
- CD24 (CD24 molecule)
- POLR2I (RNA polymerase II subunit I)
- EFEMP1 (EGF-like fibulin extracellular matrix protein 1)

Gene list: LJP005 HEPG2 24H-vemurafenib-10
